# Cytarabine-487 mg/kg in Saline-Rat-Liver-0.25d

Organism: Rattus norvegicus
Source: Enrichr library DrugMatrix
Set type: genes differentially expressed in rat or human cells and tissues after a compound
Resource: https://ntp.niehs.nih.gov/drugmatrix/

Up-regulated or higher (300):
Aadat, Acadl, Acat1, Acss2, Acta1, Acta2, Adh1c, Adhfe1, Agt, Akap4, Akr1a1, Amfr, Anapc11, Ang, Apoa1, Arg1, As3mt, Asgr1, Asgr2, Asic3, Tat, Atp5f1a, Atp5f1c, Atp5mc1, Atp5mf,
Atp5po, Atp6v0b, Avpr1a, Azgp1, Bach1, Bsg, C1qa, C1qb, C1qbp, C1s, C2, C3, C4bpb, Ca3, Casq1, Cct2, Cd3d, Cd74, Cdo1, Cdv3l1, Cfi, Cfl1, Chchd3, Chdh, Chpt1,
Ckm, Cldn3, Clta, Cmbl, Comt, Cops9, Cox17, Cox5a, Cox7b, Cp, Cpn1, Creld2, Cstb, Ctsh, Cyp1a2, Cyp2e1, Cyp4f6, Cyp51, Cyp7a1, Cyp8b1, Decr1, Dgat2, Dnajc3, Uox, Dstn,
Ebpl, Eci3, Eef1b2, Eef1g, Eif2s2, Eif3h, Eif4a1, Emc3, Erp29, Esd, Etfb, Ewsr1, F10, Fabp1, Fabp7, Fam111a, Fam120a, Fam162a, Fbxw5, Fetub, Fgb, Fmo3, Fth1, Fuca1, Gabarap,
Gc, Gch1, Gck, Gdf11, Gdf15, Gk, Gne, Gsr, Gsta3, Guk1, H2az2, Hadh, Hadhb, Hexa, Hhex, Hmgb1, Hmgcr, Hp, Hsbp1, Hsd17b10, Hspa5, Hspa8, Hypk, Icam1, Ifrd1,
Immt, Irak1, Kti12, Lamtor2, Lcat, Ldha, Ldhd, Lhpp, Lipc, Lypla1, Manf, Map2k5, Mfsd2a, Mgp, Mif, Mrpl27, Mrps11, Mrps14, Mrps28, Mrps35, Msmo1, Mtarc1, Mtor, Mtss1, Mvd,
Myl11, Naxe, Ndfip1, Ndufa3, Ndufa5, Ndufb5, Ndufb7, Ndufs2, Ndufs6, Ndufv2, Nit1, Nme2, Nop10, Nr0b2, Nsdhl, Nudt4, Nupr1, Orm1, Os9, Otc, Pah, Park7, Pck1, Pfdn2, Pfkfb1,
Phb2, Pkdcc, Pkig, Plaat3, Plac8, Plau, Plbd1, Pc, Polr2i, Pon1, Pon2, Ppcs, Ppp1r3c, Ppp4r3a, Prelid1, Proc, Prodh2, Prph, Psenen, Psmb3, Psmb4, Psmc2, Psmc4, Psmd6, Psme2,
Pth2r, Pts, Pxmp2, Rab17, Rab5if, Rad23b, Ran, Rbbp7, Rbm8a, Rcl1, Retreg1, RGD1561181, RGD1565157, Rida, Rnase4, Rnaset2, Rnf130, Rpl10, Rpl10a, Rpl18, Rpl21, Rpl29, Rpl32, Rpl35a, Rpl39,
Rpl6, Rps11, Rps15, Rps17, Rps3a, Rps5, Rps6, Rps7-ps20, Rps8, Rpsa, Rrbp1, S100b, Sap18, Sdc2, Sdf4, Serpina3c, Serpina3m, Slc25a3, Slc38a2, Smim14, Smim26, Smpdl3a, Snrpb, Sod1, Sparc,
Spp2, Sqor, Srd5a1, Ssr2, Stard10, Stbd1, Stmn1, Sts, Stx5, Suclg1, Sult1a1, Sult2a1, Sumo3, Timm13, Tm4sf4, Tm9sf2, Tmed2, Tmed9, Tmem134, Tmem150a, Tmem248, Tnf, Tnni2, Tollip, Tomm20,
Tpsb2, Tpt1, Tsc22d1, Tsku, Tspan31, Tst, Tusc3, Ugt2b15, Unc5a, Upb1, Uqcrc2, Uqcrh, Use1, Vdac3, Vkorc1, Vmp1, Vtn, Wsb2, Xirp1, Yars1, Ybx1, Zc3h15-ps3, Zeb1, Zfp354a, Zfp638

Down-regulated or lower (300):
Pnrc1, Serpina10, Dcxr, Inmt, Enpp2, Psmb7, Glod5, Cd302, Slc27a2, Hsd17b6, Paxx, Acsl4, Plrg1, Apoc1, LOC100125365, Aspg, Psme1, Dhtkd1, Glyatl2, Sert1, Ndufs7, Aldh3a2, Cdc42, Hspe1, Cyp2c22,
Maob, Nipsnap1, C4bpa, Tram1, Tmed7, Ephx2, Wbp2, Naxd, Dab2ip, Canx, Erlin1, Psma6, Grpel1, Dnpep, Tacr1, Grhpr, Serpind1, Sft2d1, Rbis, Lias, Tbca, Dlc1, Rnh1, Klkb1, Acadm,
Cmc1, Akr1c14, Sdhb, Larp4b, Cxxc5, Cmpk1, Slc2a2, Apcs, Nme3, H1f0, Uso1, Kynu, Atp5pb, Gsta2, Thada, Acad8, Sult1e1, Acox1, G6pc1, Ubqln1, Dmac1, Cpd, Baat, Hao2, Hmga2,
Acsl1, Mrps33, Pgrmc1, Psmd11, Gstm1, P4hb, Mrps7, Mrpl28, Pigr, Adora3, Serp1, Tcp1, Marchf6, Insig2, Babam2, Isca2, Sccpdh, Ncl-ps1, Papss2, Stt3b, Abhd14b, Msl2, Sc5d, C9, Map3k12,
Nae1, Adprs, Ldhal1, Slc22a18, Sar1b, LOC120101643, Ddc, RGD1564906, Gda, Kansl1l, Abcb11, Hspb3, Retsat, Rps19, HSD3B, Cdc50a, Ak3, Ctsc, Ibsp, Mrpl16, Enpp1, Mpc1, Sds, Cpq, Tprg1l,
Hectd1, Znrf1, Ppp2r1b, Fahd2a, Ptprj, Tmem176a, Wfdc2, Slco1a1, Desi2, Gucy1b2, G3bp2, C18h18orf32, RT1-Da, Egfr, Mtarc2, Cd14, Snx5, Ubl3, Sparcl1, Tmem256, Pmvk, Akr1d1, Adi1, Cyb5a, Enpep,
Hacl1, Cbr4, Slc10a1, Osgin1, Cox14, Fasn, Akr7a3, St3gal6, Perp, Cyp2a2, Rbpms2, Alas2, SULT1C1, Gars1, Gbe1, Slpi, Cyp3a23-3a1, Apoa2, Vps25, Zfand6, Ndufb8, Eif2s1, C13h1orf115, Itih3, Ftcd,
Mrpl9, Acads, Peli1, Bckdhb, Pklr, CES5, Hpn, Nfe2l2, Cideb, Aif1, Luc7l2, Gldc, Khk, Ethe1, Plpp3, Nrep, Mdh2, Dhrs1, Mat1a, Ddx6, Ammecr1l, Cdip1, Tent2, Apoa5, Rnf10,
Yipf1, Crem, Gstt3, C5l1, Manba, Pdia3, Alcam, Coa5, Lamtor1, Ahcy, Rpp14, Araf, Cd63, Pemt, Hrg, Ppa1, Selenof, Gnmt, Tmem14c, Yrdc, Fads1, Pfdn1, Rab11a, Nedd4, Ccs,
Cpne3, Pecr, Cavin3, Ube2b, Lage3, Dmgdh, Nr1h4, Mrps5, Lman1, Smad5, Csad, Xylb, Depp1, Rcbtb2, Slc37a4, Rbp1, Slc38a3, Eif5, Apoe, Plg, Dpys, Rarres2, Tmt1a, Lypla2, Usp3,
Rpl23, Abcc2, Bkgd, Slc22a7, Cth, Hsd3b7, Pnp, Gjb1, Slco2b1, Maf, Gamt, Glul, Btf3, Nedd8, Creg1, Vrk3, Fcna, Zfp36l1, Slc25a10, Cul3, Prdx4, Clpx, Srsf5, Ankrd13c, Cyp3a18,
Pbld1, Dio1, Mbl1, Pfdn5, Tspan12, Cisd1, Clec4f, G0s2, Slc6a13, Col18a1, Pttg1ip, Acaa1b, Stac3, Pccb, Cyp2c11, Ppp1cb, Furin, Txnip, Rpl12, Haao, Psma4, Tuba1b, Acaa2, Ephx1, Adipor2
